protoporphyrin-ix
Homo sapiens, Harmonizome dataset LINCS L1000 CMAP Chemical Perturbation Consensus Signatures

Set type: small molecule perturbation
Association: gene-small molecule associations by differential expression of gene following small molecule perturbation
Measurement: gene expression by L1000 assay

Increased expression (5):
SNAP25, CD40, S1PR1, MEF2C, STEAP1B

Decreased expression (6):
CASP10 LYN STUB1 ANKMY1 ADCY2 DNAI2
